Organism: Homo sapiens
Source: CM4AI KOLF21J CRISPRi Gene Perturbation Atlas, Harmonizome

Up-regulated genes (263):
ACADL, ACTL8, ADGRG3, ADGRG7, ADO, AGBL4, AGT, AKR7A3, AMIGO1, AMPD1, ANKRD63, ANXA8, APLN, APOL3, AQP5, ATP2B3, BKGD, BMP6, C10orf88, C11orf16, C11orf98, C17orf107, C1QL3, C22orf15, C22orf31,
C2orf69, C4BPA, CABP4, CACNG3, CAPN9, CAVIN4, CCDC171, CCL5, CD68, CD96, CDC25C, CDCA7, CELA3A, CEP295NL, CFAP126, CFB, CFHR5, CH25H, CIMIP6, CITED1, CLIP2, CPA4, CPA5, CPO, CSGALNACT1,
CSNK2A3, CSRP1, CSTL1, CTSS, CYP3A43, DCST2, DDC, DDTL, DHFR, DIO1, DLL4, DMD, DNAI7, DNAJB13, DQX1, DTHD1, DUOXA1, DVL1, DYNAP, DYTN, ECM1, EDN1, EGR3, ERICH6B, EVPLL,
FAAP24, FAM131C, FERMT2, FLRT2, FNDC8, FOXC1, FOXJ2, FOXP3, FPR2, FUT5, FXYD2, FYB2, G6PC1, GADD45G, GARIN5A, GC, GJB1, GOLGA1, GOLGA6L4, GOLGA8T, GPBAR1, GTF2H3, GYS2, H1-6, H3C15,
HAS1, HECW1, HEMK1, HES4, HTR4, IDI2, IFIT1B, IFIT2, IGFBP1, IL17B, IL26, IL31RA, IL5, ITGAL, ITGB3, ITGBL1, ITIH4, KCNA2, KCNJ9, KCNK7, KCNN4, KIF4B, KIT, KLHL41, KLLN,
KRT17, LCP2, LGALS14, LGALS4, LHX5, LINGO1, LITAFD, LMOD3, LNP1, LOC124900192, LOC124903372, LOC124906892, LRG1, LRRC46, LRRC8D, MAGEB17, MAP3K1, MAPK11, MCHR2, MESP1, MLH1, MOBP, MS4A10, MSX1, MT1M,
MUC16, NAT16, NBPF15, NEK8, NIPAL4, NKAPD1, NKX6-1, NLRP3, NRN1, OPRK1, OR14A16, OR14A2, OR2A14, OR2AT4, OVCH1, OXGR1, P2RY13, PARVG, PCDH15, PCDHB2, PCDHGB3, PCDHGB5, PCID2, PFKFB1, PGAM4,
PLAC8, PLEKHS1, PLGLB1, PNMA6F, PPP1R3A, PRB4, PRMT2, PRR5, PTGDR2, PTPN20, PTPN22, PUS7, PXN, RABIF, RFPL2, RHOXF2, RNF227, ROM1, RPA3, RSL24D1, RSPH4A, RSU1, RTBDN, RUMY3, SAG,
SBNO2, SBSN, SCRT1, SDK2, SFRP4, SGK2, SH2D6, SLC12A3, SLC35A5, SLC5A4, SLC7A4, SMIM22, SOX10, SPCS2, SPESP1, SPHKAP, SPI1, SPNS3, SPRR2B, SPTY2D1, SUN3, TACR2, TBX15, TCN1, TCP11,
TDRD15, TEAD1, TET3, TEX101, TEX12, TEX53, TGM6, TIMM17A, TM4SF19, TMC8, TMEM11, TMIGD2, TNFRSF10A, TNFSF13, TNFSF15, TREX2, TRIM50, TRPV3, TSLP, TSPAN19, TSPO2, TTC16, TULP3, TWIST1, UBAP2L,
UBXN11, UNC13C, UPB1, VPS9D1, VSX2, VWA5B2, VXN, WNT9B, ZDHHC5, ZNF334, ZNF385B, ZNF471, ZNF575

Silenced gene: NFX1
